Organism: Homo sapiens
Source: Enrichr library LINCS L1000 Chem Pert
Set type: genes differentially expressed after treatment with a drug or compound
Resource: https://clue.io/

Up-regulated or higher (127):
- ACAA2 (acetyl-CoA acyltransferase 2)
- ADAM20 (ADAM metallopeptidase domain 20)
- ADCK2 (aarF domain containing kinase 2)
- AHCYL2 (adenosylhomocysteinase like 2)
- AKAP1 (A-kinase anchoring protein 1)
- AKAP10 (A-kinase anchoring protein 10)
- AKR1C3 (aldo-keto reductase family 1 member C3)
- ALAS1 (5'-aminolevulinate synthase 1)
- ALDH18A1 (aldehyde dehydrogenase 18 family member A1)
- ALDH7A1 (aldehyde dehydrogenase 7 family member A1)
- ANGPTL2 (angiopoietin like 2)
- ANKRA2 (ankyrin repeat family A member 2)
- AOC3 (amine oxidase copper containing 3)
- APAF1 (apoptotic peptidase activating factor 1)
- APOE (apolipoprotein E)
- ARL4C (ARF like GTPase 4C)
- ARMCX6 (armadillo repeat containing X-linked 6)
- ART3 (ADP-ribosyltransferase 3 (inactive))
- ATAD2 (ATPase family AAA domain containing 2)
- ATXN2L (ataxin 2 like)
- AURKA (aurora kinase A)
- B9D2 (B9 domain containing 2)
- BABAM2 (BRISC and BRCA1 A complex member 2)
- BAIAP2 (BAR/IMD domain containing adaptor protein 2)
- BAP1 (BRCA1 associated deubiquitinase 1)
- BEST2 (bestrophin 2)
- BFSP2 (beaded filament structural protein 2)
- BICC1 (BicC family RNA binding protein 1)
- BIRC2 (baculoviral IAP repeat containing 2)
- BMAL1 (basic helix-loop-helix ARNT like 1)
- BNIP3 (BCL2 interacting protein 3)
- BPESC1 (blepharophimosis, epicanthus inversus and ptosis candidate 1)
- C11orf71 (chromosome 11 open reading frame 71)
- C1QB (complement C1q B chain)
- C6orf120 (chromosome 6 open reading frame 120)
- C9ORF38
- CA12 (carbonic anhydrase 12)
- CA14 (carbonic anhydrase 14)
- CA5BP1 (carbonic anhydrase 5B pseudogene 1)
- CAMK2B (calcium/calmodulin dependent protein kinase II beta)
- CCDC144A (coiled-coil domain containing 144A)
- CCKBR (cholecystokinin B receptor)
- CCNA1 (cyclin A1)
- CCNB1 (cyclin B1)
- CCND2 (cyclin D2)
- CCR1 (C-C motif chemokine receptor 1)
- CCR2 (C-C motif chemokine receptor 2)
- CD3E (CD3 epsilon subunit of T-cell receptor complex)
- CD68 (CD68 molecule)
- CD8B (CD8 subunit beta)
- CDC16 (cell division cycle 16)
- CDC20 (cell division cycle 20)
- CDKN2A (cyclin dependent kinase inhibitor 2A)
- CEP85 (centrosomal protein 85)
- CHST4 (carbohydrate sulfotransferase 4)
- CLEC16A (C-type lectin domain containing 16A)
- COL18A1 (collagen type XVIII alpha 1 chain)
- COL4A3 (collagen type IV alpha 3 chain)
- CPN2 (carboxypeptidase N subunit 2)
- CPNE6 (copine 6)
- CPS1 (carbamoyl-phosphate synthase 1)
- CREG1 (cellular repressor of E1A stimulated genes 1)
- CRH (corticotropin releasing hormone)
- CTBP2 (C-terminal binding protein 2)
- CYP1A2 (cytochrome P450 family 1 subfamily A member 2)
- DCUN1D4 (defective in cullin neddylation 1 domain containing 4)
- DMAC2 (distal membrane arm assembly component 2)
- DNAH3 (dynein axonemal heavy chain 3)
- DNASE1L3 (deoxyribonuclease 1L3)
- DR1 (down-regulator of transcription 1)
- DRD1 (dopamine receptor D1)
- DST (dystonin)
- DUSP1 (dual specificity phosphatase 1)
- EDNRA (endothelin receptor type A)
- ELK1 (ETS transcription factor ELK1)
- EMG1 (EMG1 N1-specific pseudouridine methyltransferase)
- ERBB3 (erb-b2 receptor tyrosine kinase 3)
- ETV2 (ETS variant transcription factor 2)
- FBXO24 (F-box protein 24)
- FOXO4 (forkhead box O4)
- FZD7 (frizzled class receptor 7)
- GADD45A (growth arrest and DNA damage inducible alpha)
- GALR2 (galanin receptor 2)
- GHR (growth hormone receptor)
- GNAQ (G protein subunit alpha q)
- GNAT1 (G protein subunit alpha transducin 1)
- GTF2H3 (general transcription factor IIH subunit 3)
- H2AX (H2A.X variant histone)
- HERC6 (HECT and RLD domain containing E3 ubiquitin protein ligase family member 6)
- IGHM (immunoglobulin heavy constant mu)
- IKBKB (inhibitor of nuclear factor kappa B kinase subunit beta)
- ISOC1 (isochorismatase domain containing 1)
- KAT2B (lysine acetyltransferase 2B)
- KAT6B (lysine acetyltransferase 6B)
- KIT (KIT proto-oncogene, receptor tyrosine kinase)
- LIMCH1 (LIM and calponin homology domains 1)
- MAP3K4 (mitogen-activated protein kinase kinase kinase 4)
- NPY (neuropeptide Y)
- NR0B1 (nuclear receptor subfamily 0 group B member 1)
- NR0B2 (nuclear receptor subfamily 0 group B member 2)
- NSG2 (neuronal vesicle trafficking associated 2)
- OXSR1 (oxidative stress responsive kinase 1)
- PACSIN3 (protein kinase C and casein kinase substrate in neurons 3)
- PAGR1 (PAXIP1 associated glutamate rich protein 1)
- PDE6G (phosphodiesterase 6G)
- PGM1 (phosphoglucomutase 1)
- PHGDH (phosphoglycerate dehydrogenase)
- PLS1 (plastin 1)
- PRKG1 (protein kinase cGMP-dependent 1)
- PROS1 (protein S)
- PTPN21 (protein tyrosine phosphatase non-receptor type 21)
- RAB3GAP2 (RAB3 GTPase activating non-catalytic protein subunit 2)
- SDHAF3 (succinate dehydrogenase complex assembly factor 3)
- SLC17A7 (solute carrier family 17 member 7)
- SLC25A4 (solute carrier family 25 member 4)
- STK10 (serine/threonine kinase 10)
- TAF7L (TATA-box binding protein associated factor 7 like)
- TEDC2 (tubulin epsilon and delta complex 2)
- TMEM144 (transmembrane protein 144)
- TRAK2 (trafficking kinesin protein 2)
- UTP25 (UTP25 small subunit processome component)
- VCAM1 (vascular cell adhesion molecule 1)
- WASHC3 (WASH complex subunit 3)
- WWC2 (WW and C2 domain containing 2)
- ZNF821 (zinc finger protein 821)
- ZNF83 (zinc finger protein 83)
- ZNF91 (zinc finger protein 91)

Down-regulated or lower (96):
ADAM11, ADGRE5, ADM, ADRB3, ALX3, AMD1, AP1S1, ARID3B, ARID4B, ASMT, ATP5MG, BBS7, BEX4, CADM4, CASP1, CCDC25, CCDC81, CCDC88A, CDKN1C, CHEK1, CHP2, CNMD, COL4A6, CRIM1, CROCC,
CSPG5, CTNND1, CTRB2, CYB5B, DAXX, DCAF8, DDT, DIPK2B, DMAC2L, DNAJC4, DOCK6, DUSP3, DUX1, EDA2R, ERAP2, ERG28, FAM171A1, FAM184A, FAT1, FKBP1A, GABRR2, GBX1, GPR137, HFE, HOXB8,
HTR2C, HTR3A, IFNA2, IGF1R, KCNA6, LRP10, LRP3, METRN, MNAT1, MST1R, MTCL1, NALF2, NIPSNAP1, NPAS2, NPEPL1, NPRL2, NRAS, NRP2, OXA1L, PAK6, PKLR, PPP1R14B, PRDX6, RAB11FIP2, REEP4,
RFX5, RPA1, RREB1, SMNDC1, SOX11, SYNRG, TAF6, TALDO1, TANC2, TBC1D9, TCERG1, TEAD3, UBE3C, WSB2, XPNPEP2, ZNF783, ZNF787, ZNF79, ZNHIT2, ZNHIT3, ZNHIT6

Gene set: CPC006 NCIH508 6H-vorinostat-10.0
